ATF1
Homo sapiens, Harmonizome dataset CM4AI KOLF21J CRISPRi Gene Perturbation Atlas

activating transcription factor 1. This gene encodes an activating transcription factor, which belongs to the ATF subfamily and bZIP (basic-region leucine zipper) family. It influences cellular physiologic processes by regulating the expression of downstream target genes, which are related to growth, survival, and other cellular activities. This protein is phosphorylated at serine 63 in its kinase-inducible domain by serine/threonine kinases, cAMP-dependent protein kinase A, calmodulin-dependent protein kinase I/II, mitogen- and stress-activated protein kinase and cyclin-dependent kinase 3 (cdk-3). Its phosphorylation enhances its transactivation and transcriptional activities, and enhances cell transformation. Fusion of this gene and FUS on chromosome 16 or EWSR1 on chromosome 22 induced by translocation generates chimeric proteins in angiomatoid fibrous histiocytoma and clear cell sarcoma. This gene has a pseudogene on chromosome 6. [provided by RefSeq, Aug 2010] (NCBI Entrez Gene Database, 466)

Set type: gene perturbation
Association: gene-gene perturbation associations by differential expression of gene A following perturbation of gene B
Measurement: gene expression by RNA-seq

Increased expression (197):
P2RY8, FAM180A, MS4A4A, TNFRSF6B, FABP1, TNNI2, SSTR1, SIRPB1, UMOD, FAM180B, CARD16, HNF4A, PIGN, TSSK4, GJA3, OR5P3, CD5, LURAP1L, CSRP3, TYRP1, ADH1B, TNIP3, TRIM42, GNG13, NPIPA8,
MISP, B3GNT9, ITIH6, ABCA4, KIAA1755, OCSTAMP, CRX, KCNRG, REN, BIRC3, CXCL1, BSX, F7, OR51A7, PRODH, NR4A3, LRTM3, FYB1, H1-6, OR10H1, RAG2, ROPN1B, SIM1, CEACAM8, VSIG8,
GASK1B, JAML, COXFA4L3, CIMIP4, EPCIP, SPMIP3, AKAIN1, LY6L, DNAAF6, H2AC1, CLEC6A, HNF1A, ASIC4, SLAMF6, MYH13, HAPLN2, LOC124901449, DNASE2B, ITK, MTNR1B, USH1G, RUNX3, CREB3L3, FRK, OR2D2,
FAM131C, PTCHD3, CLEC17A, BARX2, INSRR, MYOC, P2RY6, PRDM9, SST, TBX1, SPATA31E1, CXCR2, ARR3, ADORA3, ITGB3, RGS13, PRSS33, SHOX2, APLNR, KCNK4, BTNL2, IL17REL, NLGN4X, MKRN3, HSPA6,
C20orf144, HRCT1, DHH, ISLR, PCDHGA4, MAB21L1, MAB21L2, CATIP, C16orf78, EPGN, SLC6A13, HKDC1, KCNF1, GOLGA6D, UGT2B17, ERICH6B, LHX5, IGIP, ALLC, PLA2G4D, PLEKHS1, SCGB1A1, C10orf90, DHRS7C, RNF148,
ASAH2, POU3F3, GH1, MT1X, RHAG, CCNO, TMPRSS12, PCDHGB1, NR2F2, LYPD5, MOS, CCNI2, IRX4, NLRP13, KRT15, KCNC2, GOLGA8S, OR3A1, OPALIN, CYP1A2, NCOA2, NUTM2G, WNT4, SPOCD1, RCBTB1,
SEMA3A, DKK2, CD2AP, LRRC4C, TMEM121B, RBM10, RMDN3, GGH, MAP2K6, PLAC1, KLF12, CHD6, HCST, YTHDC1, DNAJC2, GUCY2C, USH1C, TACSTD2, CNGB3, DNAJA4, LCLAT1, EPHA2, SPIDR, SSBP2, PDIK1L,
POLE3, MOGS, HNRNPAB, ZNF226, AQR, KIF9, CDCA4, ERN2, RAI14, NLGN2, OR2A42, BAIAP3, RPS21-DT, NOD2, HLA-DMB, TRIM15, ATR, SMC3, DNAJC15, MARCHF2, ST6GALNAC6, TAF2

Decreased expression (103):
CIMAP1B, LGALS4, CLCN1, CPLX4, SPPL2A, MANSC4, CHRNB2, NMUR1, SOST, EBI3, RDH16, ASCL3, GGN, AGBL4, CYP4Z1, CX3CL1, PARP3, INSYN2B, MARCHF10, NSG2, STYXL2, MCRIP1, PDF, LEKR1, PCDHA3,
TEX53, NTRK2, NTRK1, ENPP5, MYBPHL, TXLNB, MST1, SUN3, DDX60, NAT2, C22orf15, SCNN1D, PRSS54, CTXN2, SMPD3, UPK1B, ABCA10, MESP1, FAM163A, IFT70A, KLF7, ANTXR1, ZNF432, DAP3, NTN1,
SPATA17, SCTR, P4HA1, ANP32B, HAX1, BBS12, SGK1, SLC22A3, OR4D1, PODNL1, FOXJ1, ARMCX1, TNNC1, GRHL3, WDSUB1, ZNF888, EFNA1, GOT2, SLC25A6, GOLGA3, KRTDAP, RAD50, STXBP1, AFF2, ZFR2,
HECTD3, SLC16A8, CCDC170, STRC, SLITRK3, HSF5, SPATA32, COL9A2, MYLK4, LEPROT, ZFP3, CC2D2B, PBX4, PIWIL2, GDF11, TGFB2, PIK3R2, UBL5, XKR6, ADRA2C, GNA11, TOP2B, SHPRH, TXNDC17, ZNF675,
FAM117B, CA10, ZDHHC16
